Screen: Increased/decreased drug resistance in Calu-6, KI-696 (KI696) 1.0 µM
Species: Homo sapiens
Database: BioGRID ORCS
Description: Authors screened for genes that showed increased resistance (pos CRISPR score) or decreased resistance (neg CRISPR score) to the NRF2 activation drug, KI696, upon KO
Cells: Calu-6 (Lung Cancer Cell Line)
Setup: Drug Exposure, 11 Doublings, KI-696 (KI696) 1.0 µM
Phenotype: response to chemicals
Library: Human Activity-optimized genome-wide library (CRISPRn, knockout, Cas9)
Format: Pool, positive and negative selection
Genes scored: 18540
Analysis: Differential CRISPR score
Hit criterion: Score.1 (CRISPR Score (CS)) > 2.0 OR Score.1 (CRISPR Score (CS)) <= -2.0
Study: Weiss-Sadan T (2023), PMID 36841242

Hits (501):
NFE2L2 MYC NPIPA1 TADA2B CCNC MED12 NDUFC2 SGF29 TAF5L MED19 SKIC2 FOXA2 TAF12 EDAR SMARCA5 MEN1 TADA1 MAU2 ZNG1A USP17L1 MBD3L4 MED10 CKAP2 GIGYF2 HNRNPA1L2
PGS1 RRM2 EPPIN TSGA10 UHRF1 SKI TAF6 CHCHD5 EIF3B MED26 PRKAR1A TAF13 GPAT2 ERLN MAX TFCP2L1 NCK2 FAM124A MED24 PSMB2 THBS4 TASP1 ZBTB2 CREG2 EIF4E2
TXLNB PPIP5K2 POU3F3 AURKB SUPT20H WDFY2 CBFB ANKRD39 PROM2 GPR45 SLC20A1 MAP3K2 CYP27C1 PSIP1 GALNT5 RBMS1 RHEB ATF4 ZAP70 MYO7B SUPT7L ARID5A DOT1L TMEM87B CFC1B
RRAGC BRD7 DUSP2 KDM1A USP17L15 BIRC6 RPS16 NFATC4 NAAA SEPHS1 ARPC4-TTLL3 IL27 SCAP POC1B NOL6 EEF1A1 REXO1 CYCS CAPZB POLR2B RPS13 GLRX5 FAM185A SART3 RABGGTA
KGD4 EFHD1 CGB2 IBA57 DCTN2 PPP6C MRPS34 CD177 LINC00452 KIF2C PTPN21 MIPEP RNH1 CREBRF RPS21 HSP90B1 HAUS2 LARS1 TMEM94 HDAC3 REXO2 ZBTB9 DDX51 PCNX4 ARPIN
RGS19 SDE2 NUBP2 WDR7 ARHGAP8 MAK16 ARL8B PACS2 CLIC3 NEFH COQ4 729574 ESF1 TPCN2 DHRS2 POLG EXOSC3 AFG2B PAPSS2 PRPF31 ARL8A DDX5 BAP1 GPSM1 NUP214
COASY FUBP1 FAM222A HSPE1 SAFB HUS1 TNPO1 VPS45 GTF3A TEX35 NAA15 WASHC4 RTEL1 RPL32 MAD2L2 ERCC6L XRCC3 SACM1L CHAMP1 MTMR11 NUCLEOLIN SLC25A22 BTF3 GAL SUCO
ACE2 CCDC27 OGDH RPS11 FOLR3 FBXW7 ELL RNF187 PRKRIP1 METTL17 PNMA1 SFPQ NACAD PPP2CA HSD17B10 PWP1 CLNS1A HCN1 NDUFB1 CKS2 UBA52 TRIT1 SMARCC1 TEN1 EMC1
ABCC2 MALRD1 PGK1 CCDC190 NDC80 C20orf203 HNRNPC NEUROG3 NCAPG METTL16 PDZD2 CDC23 POLR2L TRMT5 NUP62 SOX10 NOC4L H2AZ1 TDRD9 RPL10A GUK1 TOMM20 SARS2 AURKAIP1 POLRMT
POLR1B INTS11 LONP1 E4F1 DDX1 H2AB1 TMEM253 XPA H2AC13 ATP6V1D CFAP20 C11orf68 CUL3 ILF3 GPKOW GOLGA8N FAM86B1 UQCRC2 EXOSC2 CENPM LIN52 ECPAS TUBGCP3 NCAPD2 TMX2
SNRNP70 PAM16 CABLES1 DSN1 ERCC2 FASLG ST13 FARSB TRAPPC5 WDR4 AARS1 SLC25A1 RSBN1L PPP2R2A ZBTB5 EIF3C DTYMK MRPS18A TAF1B OSGEP METAP1 SMARCB1 NHLRC2 LDB1 TBC1D16
MRPS27 USF2 ATP2A2 URB2 KRTAP2-3 PPM1F PCP4L1 STAG3 TRIM49D1 TUFM OAZ1 POLR1C RPL35A RPS19 NAA38 HNRNPU DDX39B RPS4X POP1 MRPL39 ZEB1 TRMT61A POLDIP2 ELP6 SNRNP25
GTF3C5 EPRS1 CEP57 DDX28 GPRIN2 GFER TUBB BRD1 DDX56 TIAL1 KIF15 ENO1 BRCA2 PRELID3B GOLGA6L4 NPEPPS MRPL17 VPS11 LTV1 HSPA5 PDAP1 ISCA1 RNF113A INTS3 PSMB7
DNLZ FAM180B MAP3K14 UROD SMC1A PSMC3 NKTR CHD1 PSMB3 ANAPC5 SPATA31A5 CIMIP2B TFRC SRSF1 MRPS26 NEFM WASHC1 NUP58 RPP21 NOL9 GPN3 UPF2 POTEH KIF11 ECD
PITRM1 NBPF12 SGO1 FARS2 NCAPH PCBP2 AGO2 PEX26 FANCM DDOST ANAPC11 TSEN54 CDCA8 RIMBP3B MRPL20 CHD8 PKMYT1 GNPNAT1 MFN2 PMVK CFAP157 YBEY FAM50A TOX4 YRDC
OIP5 RBM25 ZCCHC8 QRSL1 POLR2I TRMT112 MDN1 HEATR1 POLR3A SRRM3 SLC33A1 ALG2 RPL10 PDCD11 WDR82 TFPT TM2D3 MRPL9 ASB6 SON MRPS11 ISY1 PDZD8 PUF60 MYORG
NAA25 DYNC1H1 SF3A2 TIMM44 EMG1 RPL12 RPA2 NOL10 ATP6V1A HNRNPH1 RUVBL2 CDC5L PRPF19 DDX23 PRPF38B USO1 PGAM1 SHANK3 KCNN1 MSH4 WDR1 TOMM22 WRAP73 SRSF2 RPS18
PMPCB PES1 CENPA RCC1L GMPPB RPL3 MRPS18B INTS1 FASN AFG3L2 KRABD3 EFTUD2 DDX27 RPL23 PPA2 ILF2 SKA1 HNRNPK RAD9A RPL18 RPL17 SF3A1 CDC20 TXNL4A LSM5
EIF4A3 NUTM2B ZBTB1 DHX15 LIAS CENPW TPI1 PREB NAGS CLPB CDC16 ASH2L TONSL KNTC1 H2BC21 HAUS7 DCTN5 PRAMEF6 ATP6V1B2 PSMA7 DHX35 DCP1A MFAP1 YARS1 MRPL12
FLVCR1 ALYREF TUBGCP4 ZMIZ1 NVL TUBB4B ACLY UBA6 RPS17 PMF1 C1orf35 RPL39L DLGAP5 TUBGCP2 SNU13 ZNF598 PDE4DIP TOMM70 SPCS2 EIF2S1 TBC1D3F DCPS CELF1 PPP2R1A THOC3
BCL2L2
